GDPD3
Homo sapiens, Harmonizome dataset CM4AI KOLF21J CRISPRi Gene Perturbation Atlas

glycerophosphodiester phosphodiesterase domain containing 3.  (NCBI Entrez Gene Database, 79153)

Set type: gene perturbation
Association: gene-gene perturbation associations by differential expression of gene A following perturbation of gene B
Measurement: gene expression by RNA-seq

Increased expression (208):
NPB, FIBIN, ELFN2, SOX30, DAW1, IGFL4, LIX1, CRYBA1, ACOT1, CCNO, LRRC38, MYBPC1, FAM131C, TNFRSF9, CLEC1A, NFE2, KCNA7, C8orf74, RLBP1, ENDOU, NYAP2, CACNG1, OR5P3, PLIN1, TMPRSS11B,
TMPRSS11D, BTN1A1, IL4I1, SLC46A2, SLC6A4, SLC6A18, LAX1, PCDHB6, NCF4, MRC1, JCHAIN, NAA11, PNOC, ZAP70, ACTL7A, GPHB5, C3orf22, C11orf87, MUSK, APOA2, ARHGAP36, KCNJ5, LRRC52, IL5RA, TM4SF20,
CPLX4, CFHR3, LOC124901872, CFAP157, PLPP4, LORICRIN, TCIM, ST6GALNAC2, CXCL13, APOBEC3H, TMPRSS4, ODAPH, NFILZ, DRC5, ADAMTSL4-AS2, LRRC8C-DT, IRF2-DT, C17orf113, SMIM43, IHO1, TERB2, IFIT1B, BDKRB1, GPR37L1, CLDN5,
CLDN2, WDR38, IFIT2, RAB41, PGC, IZUMO4, FLG, VSX2, GAST, ARMCX5-GPRASP2, TBX10, LRRC71, CDKN2C, CCR3, MYOC, C1QTNF9, CXCL16, ERAS, GYS2, ZPBP, CCDC179, MUCL1, C2CD4B, DRD2, C22orf42,
PSKH2, HAVCR1, SLC32A1, BPIFB1, NANOGNB, ANKRD63, C11orf91, PIH1D2, EDN3, KCNK9, FNDC9, CCDC154, PRR23A, MS4A1, EOMES, LAMB3, ADCY4, PCDHAC2, KCNA2, KCNA1, SERPINB4, SLC36A2, RGS4, AKR7A3, BCL2L15,
SIGLEC11, CTXN2, C8B, PTPN22, KLK5, C8orf89, WFIKKN2, TBPL2, CTAG2, TMEM86A, CHAT, GRAP2, GAD1, TEX38, GREM1, PADI1, ANGPTL5, ZC3H11B, TCN1, WAS, FXYD2, AMER3, MC5R, PLA2G4E, GPAT2,
HES2, IL18R1, TMPRSS15, MAGEC3, H4C11, SCIN, NAT2, LYPLA1, KIAA2012, CD300A, POLR2J2, PRSS53, DOCK1, GSG1, ADRA2A, IP6K1, ETFB, PCM1, ATP13A1, RAPGEF3, TRMT6, TAF6L, CDK5R1, NCAPD2, ZRANB3,
ISOC2, SAMD10, USHBP1, UGDH, MUTYH, PCF11, RYR1, SLC5A12, RSPH4A, POLR2M, TBC1D3L, SPRYD7, PEX26, MIA, FAHD2A, MTCL2, ERAP2, LCNL1, GSTCD, DENND2A, NAGK, SLC1A6, SLFN13, SERBP1, GABARAPL1,
RRP1, RCAN1, COIL, NUAK1, SEL1L3, CDK3, APLP2, FOXK1

Decreased expression (77):
- PLAC8 (placenta associated 8)
- MT1M (metallothionein 1M)
- CNNM1 (cyclin and CBS domain divalent metal cation transport mediator 1)
- FLRT3 (fibronectin leucine rich transmembrane protein 3)
- RASA4B (RAS p21 protein activator 4B)
- APLN (apelin)
- H4C12 (H4 clustered histone 12)
- DNASE1L2 (deoxyribonuclease 1 like 2)
- IZUMO1 (izumo sperm-oocyte fusion 1)
- C17orf114 (chromosome 17 open reading frame 114)
- AOC3 (amine oxidase copper containing 3)
- HHIPL2 (HHIP like 2)
- RNF222 (ring finger protein 222)
- NCCRP1 (NCCRP1, F-box associated domain containing)
- CD96 (CD96 molecule)
- EQTN (equatorin)
- NPPC (natriuretic peptide C)
- NLRP1 (NLR family pyrin domain containing 1)
- ICAM4 (intercellular adhesion molecule 4 (Landsteiner-Wiener blood group))
- SCRG1 (stimulator of chondrogenesis 1)
- ACOX2 (acyl-CoA oxidase 2)
- KCNK7 (potassium two pore domain channel subfamily K member 7)
- GAGE10 (G antigen 10)
- CLDN14 (claudin 14)
- TMPPE (transmembrane protein with metallophosphoesterase domain)
- TMEM225B (transmembrane protein 225B)
- LY6K (lymphocyte antigen 6 family member K)
- CD70 (CD70 molecule)
- CAMK2B (calcium/calmodulin dependent protein kinase II beta)
- MTMR11 (myotubularin related protein 11)
- TSPAN16 (tetraspanin 16)
- ARHGAP40 (Rho GTPase activating protein 40)
- PCDHA3 (protocadherin alpha 3)
- HSD11B1 (hydroxysteroid 11-beta dehydrogenase 1)
- MXRA8 (matrix remodeling associated 8)
- ITLN2 (intelectin 2)
- DGAT2 (diacylglycerol O-acyltransferase 2)
- ZEB2 (zinc finger E-box binding homeobox 2)
- GYPC (glycophorin C (Gerbich blood group))
- MTF2 (metal response element binding transcription factor 2)
- ZNF630 (zinc finger protein 630)
- ORMDL1 (ORMDL sphingolipid biosynthesis regulator 1)
- CFAP52 (cilia and flagella associated protein 52)
- KCNQ2 (potassium voltage-gated channel subfamily Q member 2)
- PTRH1 (peptidyl-tRNA hydrolase 1 homolog)
- NHEJ1 (non-homologous end joining factor 1)
- NCAPG (non-SMC condensin I complex subunit G)
- PFKFB2 (6-phosphofructo-2-kinase/fructose-2,6-biphosphatase 2)
- NMRK2 (nicotinamide riboside kinase 2)
- RNF123 (ring finger protein 123)
- MAGEL2 (MAGE family member L2)
- PACSIN1 (protein kinase C and casein kinase substrate in neurons 1)
- REV3L (REV3 like, DNA directed polymerase zeta catalytic subunit)
- RGS14 (regulator of G protein signaling 14)
- CFAP58 (cilia and flagella associated protein 58)
- MCM7 (minichromosome maintenance complex component 7)
- TNFSF13B (TNF superfamily member 13b)
- CFD (complement factor D)
- FRMPD3 (FERM and PDZ domain containing 3)
- SEMA3G (semaphorin 3G)
- BMP2 (bone morphogenetic protein 2)
- VAMP5 (vesicle associated membrane protein 5)
- SPATA32 (spermatogenesis associated 32)
- FAM117B (family with sequence similarity 117 member B)
- DCAF16 (DDB1 and CUL4 associated factor 16)
- TPCN2 (two pore segment channel 2)
- HDDC3 (HD domain containing 3)
- ZNF426 (zinc finger protein 426)
- DCUN1D5 (defective in cullin neddylation 1 domain containing 5)
- RGS5 (regulator of G protein signaling 5)
- FLII (FLII actin remodeling protein)
- SMAD2 (SMAD family member 2)
- FOXP1 (forkhead box P1)
- MDN1 (midasin AAA ATPase 1)
- LLPH (LLP homolog, long-term synaptic facilitation factor)
- ERBB3 (erb-b2 receptor tyrosine kinase 3)
- GINM1 (glycosylated integral membrane protein 1)
